CA-44-WJ06_0.01uM
Homo sapiens, Harmonizome dataset NIBR DRUG-seq U2OS MoA Box Gene Expression Profiles

Dose=0.01uM, Tnp-470, Methionine Aminopeptidase-2 (MetAP2) Inhibitors;Angiogenesis Inhibitors targeting METAP2 (Novartis, 369976)

Link: https://pubchem.ncbi.nlm.nih.gov/compound/369976
Set type: drug perturbation
Association: gene-drug perturbation associations by differential expression of gene following drug perturbation
Measurement: gene expression by RNA-seq

Increased expression (43):
- UBC (ubiquitin C)
- NNMT (nicotinamide N-methyltransferase)
- LGALS1 (galectin 1)
- MT2A (metallothionein 2A)
- S100A2 (S100 calcium binding protein A2)
- S100A6 (S100 calcium binding protein A6)
- PSMB6 (proteasome 20S subunit beta 6)
- MRPL52 (mitochondrial ribosomal protein L52)
- NDUFB7 (NADH:ubiquinone oxidoreductase subunit B7)
- PSMA7 (proteasome 20S subunit alpha 7)
- CDPF1 (cysteine rich DPF motif domain containing 1)
- NDUFB11 (NADH:ubiquinone oxidoreductase subunit B11)
- NDUFB8 (NADH:ubiquinone oxidoreductase subunit B8)
- TIMP1 (TIMP metallopeptidase inhibitor 1)
- PHPT1 (phosphohistidine phosphatase 1)
- EIF3K (eukaryotic translation initiation factor 3 subunit K)
- NDUFA11 (NADH:ubiquinone oxidoreductase subunit A11)
- UXT (ubiquitously expressed prefoldin like chaperone)
- GSTP1 (glutathione S-transferase pi 1)
- UBB (ubiquitin B)
- NME1 (NME/NM23 nucleoside diphosphate kinase 1)
- PGP (phosphoglycolate phosphatase)
- NDUFB9 (NADH:ubiquinone oxidoreductase subunit B9)
- NDUFC2 (NADH:ubiquinone oxidoreductase subunit C2)
- JPT1 (Jupiter microtubule associated homolog 1)
- BAX (BCL2 associated X, apoptosis regulator)
- PFN1 (profilin 1)
- RPS19 (ribosomal protein S19)
- MRPL14 (mitochondrial ribosomal protein L14)
- ELOB (elongin B)
- COX8A (cytochrome c oxidase subunit 8A)
- FAU (FAU ubiquitin like and ribosomal protein S30 fusion)
- TIMM10 (translocase of inner mitochondrial membrane 10)
- ZNRD2 (zinc ribbon domain containing 2)
- OCIAD2 (OCIA domain containing 2)
- COX6A1 (cytochrome c oxidase subunit 6A1)
- PPDPF (pancreatic progenitor cell differentiation and proliferation factor)
- LAMTOR4 (late endosomal/lysosomal adaptor, MAPK and MTOR activator 4)
- TMEM258 (transmembrane protein 258)
- PSMB3 (proteasome 20S subunit beta 3)
- RPL36 (ribosomal protein L36)
- MRPL41 (mitochondrial ribosomal protein L41)
- MRPL21 (mitochondrial ribosomal protein L21)

Decreased expression (2):
- EXOSC10 (exosome component 10)
- SF3B6 (splicing factor 3b subunit 6)
